Pentamidine (isethionate)_HOP62
Homo sapiens, Harmonizome dataset Tahoe Therapeutics Tahoe 100M Perturbation Atlas

Pentamidine (isethionate) perturbation in HOP62 cell line (Tahoe Therapeutics)

Set type: drug perturbation
Association: gene-drug perturbation associations by differential expression of gene following drug perturbation
Measurement: gene expression by RNA-seq

Increased expression (100):
HSP90AB1, VIM, UACA, MAP4K4, GBE1, RRM2, MT2A, ASPH, PITPNC1, CALM1, MCL1, TOP2A, MSN, SERPINE1, KCNMA1, CAPRIN2, PTMA, SEPTIN9, DIAPH2, COL6A3, B2M, PLOD2, KTN1, NPM1, CENPF,
VEGFA, SLC2A3, ANKRD11, PRELID2, RCOR1, ZEB1, ERRFI1, RPS12, MEF2A, AGAP1, PCBP2, SET, AKAP12, HSP90AA1, JARID2, CLIC4, TPM3, RAI1, ZNF292, RPS8, SPOCK1, YBX1, RPL3, WWOX, SP3,
NFE2L1, RAD51B, CALM2, CEP192, ANGPTL4, PTPN14, SPARC, RPS17, UBA6, INTS6, BNIP3L, CTNNA1, RHBDF2, ANKRD12, SPSB1, HIVEP3, ZNF148, RPL14, SETBP1, EIF3A, GLS2, DNAJB6, CHD1L, TNS1, SPRED1,
STXBP1, RNF145, EFNA5, TFG, VMP1, CLEC1B, MYH9, ACTN1, DNMBP, HNRNPA1, RPS3, HSPA8, NUMB, APLP2, IMMP2L, PTK2, HNRNPA2B1, MLXIP, AHRR, G0S2, TGFB1, CFAP20DC, MTSS1, TMSB4X, PPFIBP1

Decreased expression (100):
FN1 GAPDH CD44 HSPA5 IGF2 EXT1 CXCL8 ACTG1 LOX DCBLD2 HMGA2 AHNAK FNDC3B CDH13 ANXA2 CANX TNNC1 ANKRD28 OSMR TMSB10 HSP90B1 EGR1 LOC112694756 LAMB3 COL6A2
ITGA3 CCND1 RAI14 MAP4 RPLP1 BCAT1 GNB1 INHBA SMURF2 GLIS3 SEC31A IL1B TENM2 LMAN1 HDLBP ARF1 P4HB RPL35A CALU NF1 GLG1 ASAP1 DDX5 MORF4L2 PHLDA1
PDIA3 PIK3C2A EIF1 THBS1 HM13 RBMS3 CAVIN1 KDM3A RAD21 COL1A1 TPT1 FBXL2 P4HA2 PGK1 BICD1 HIF1A ATP2B1 RRBP1 SEC24D TM4SF1 HERC4 ABL2 PJA2 FSTL1 PTGS2
IGF1R LOXL2 DNAAF9 PTPRK MYL12A UBR4 SLC25A37 SEMA4B RND3 MKLN1 SLC25A36 COPB1 GNAS RAB2A FMN1 OGA CLMP TMEM263 COL4A2 RAP1B DDX17 CLTC WSB1 ALDH1A3 USP34
